Gene list: Lumateperone (tosylate)_NCI-H596
Species: Homo sapiens
Database: Harmonizome dataset Tahoe Therapeutics Tahoe 100M Perturbation Atlas
Description: Lumateperone (tosylate) perturbation in NCI-H596 cell line (Tahoe Therapeutics)
Set type: drug perturbation
Association: gene-drug perturbation associations by differential expression of gene following drug perturbation
Measurement: gene expression by RNA-seq

Increased expression (100):
- SSH2 (slingshot protein phosphatase 2)
- EGFR (epidermal growth factor receptor)
- AKT3 (AKT serine/threonine kinase 3)
- PLOD2 (procollagen-lysine,2-oxoglutarate 5-dioxygenase 2)
- B2M (beta-2-microglobulin)
- ERRFI1 (ERBB receptor feedback inhibitor 1)
- TBC1D5 (TBC1 domain family member 5)
- FN1 (fibronectin 1)
- ELL2 (elongation factor for RNA polymerase II 2)
- PLCB1 (phospholipase C beta 1)
- ZSWIM6 (zinc finger SWIM-type containing 6)
- AHNAK (AHNAK nucleoprotein)
- NDRG1 (N-myc downstream regulated 1)
- ZC3HAV1 (zinc finger CCCH-type containing, antiviral 1)
- CALD1 (caldesmon 1)
- SERPINE1 (serpin family E member 1)
- MMAB (metabolism of cobalamin associated B)
- FAT1 (FAT atypical cadherin 1)
- SLC5A3 (solute carrier family 5 member 3)
- FLNB (filamin B)
- CTNNB1 (catenin beta 1)
- KMT2C (lysine methyltransferase 2C)
- ESYT2 (extended synaptotagmin 2)
- DSPP (dentin sialophosphoprotein)
- PRKG1 (protein kinase cGMP-dependent 1)
- TXNRD1 (thioredoxin reductase 1)
- SPAG9 (sperm associated antigen 9)
- FGFR2 (fibroblast growth factor receptor 2)
- NLGN1 (neuroligin 1)
- HSP90B1 (heat shock protein 90 beta family member 1)
- EFNA5 (ephrin A5)
- STC1 (stanniocalcin 1)
- SMYD3 (SET and MYND domain containing 3)
- CENPF (centromere protein F)
- GPHN (gephyrin)
- ITPR2 (inositol 1,4,5-trisphosphate receptor type 2)
- SOS1 (SOS Ras/Rac guanine nucleotide exchange factor 1)
- PAN3 (poly(A) specific ribonuclease subunit PAN3)
- CAMTA1 (calmodulin binding transcription activator 1)
- PCBP2 (poly(rC) binding protein 2)
- HNRNPC (heterogeneous nuclear ribonucleoprotein C)
- MED13L (mediator complex subunit 13L)
- PSD3 (pleckstrin and Sec7 domain containing 3)
- SMARCC1 (SWI/SNF related BAF chromatin remodeling complex subunit C1)
- TOP2A (DNA topoisomerase II alpha)
- HSPA5 (heat shock protein family A (Hsp70) member 5)
- AKAP13 (A-kinase anchoring protein 13)
- ATP1B3 (ATPase Na+/K+ transporting subunit beta 3)
- TRIO (trio Rho guanine nucleotide exchange factor)
- COL6A3 (collagen type VI alpha 3 chain)
- NALF1 (NALCN channel auxiliary factor 1)
- CD55 (CD55 molecule (Cromer blood group))
- ITGB1 (integrin subunit beta 1)
- CCNY (cyclin Y)
- EPS8 (EGFR pathway substrate 8, signaling adaptor)
- SYNE2 (spectrin repeat containing nuclear envelope protein 2)
- GPC6 (glypican 6)
- NPC1 (NPC intracellular cholesterol transporter 1)
- ITGA2 (integrin subunit alpha 2)
- ZFAND3 (zinc finger AN1-type containing 3)
- IGFBP5 (insulin like growth factor binding protein 5)
- DENND1A (DENN domain containing 1A)
- SMG1 (SMG1 nonsense mediated mRNA decay associated PI3K related kinase)
- ANXA2 (annexin A2)
- MYO10 (myosin X)
- GPRC5A (G protein-coupled receptor class C group 5 member A)
- COL8A1 (collagen type VIII alpha 1 chain)
- UTRN (utrophin)
- MAML3 (mastermind like transcriptional coactivator 3)
- FNIP1 (folliculin interacting protein 1)
- ATXN2 (ataxin 2)
- HIVEP3 (HIVEP zinc finger 3)
- AKAP12 (A-kinase anchoring protein 12)
- RNF213 (ring finger protein 213)
- ATXN1 (ataxin 1)
- CARD16 (caspase recruitment domain family member 16)
- P4HA1 (prolyl 4-hydroxylase subunit alpha 1)
- PRELID2 (PRELI domain containing 2)
- DSCAM (DS cell adhesion molecule)
- MAP4K4 (mitogen-activated protein kinase kinase kinase kinase 4)
- GRB10 (growth factor receptor bound protein 10)
- MYH9 (myosin heavy chain 9)
- IGFBP3 (insulin like growth factor binding protein 3)
- SPTBN1 (spectrin beta, non-erythrocytic 1)
- HNRNPA2B1 (heterogeneous nuclear ribonucleoprotein A2/B1)
- GCLC (glutamate-cysteine ligase catalytic subunit)
- FAM13A (family with sequence similarity 13 member A)
- ZCCHC7 (zinc finger CCHC-type containing 7)
- CD44 (CD44 molecule (IN blood group))
- LRRFIP1 (LRR binding FLII interacting protein 1)
- NFAT5 (nuclear factor of activated T cells 5)
- LIMCH1 (LIM and calponin homology domains 1)
- PRRC2C (proline rich coiled-coil 2C)
- AFF4 (ALF transcription elongation factor 4)
- RICTOR (RPTOR independent companion of MTOR complex 2)
- FBXL20 (F-box and leucine rich repeat protein 20)
- CXCL8 (C-X-C motif chemokine ligand 8)
- ANKRD11 (ankyrin repeat domain 11)
- MAGI2 (membrane associated guanylate kinase, WW and PDZ domain containing 2)
- NEMF (nuclear export mediator factor)

Decreased expression (100):
- GAPDH (glyceraldehyde-3-phosphate dehydrogenase)
- ROBO2 (roundabout guidance receptor 2)
- RPL35A (ribosomal protein L35a)
- PABPC1 (poly(A) binding protein cytoplasmic 1)
- NKD1 (NKD inhibitor of Wnt signaling pathway 1)
- LMO7 (LIM domain 7)
- PDE4D (phosphodiesterase 4D)
- HSP90AA1 (heat shock protein 90 alpha family class A member 1)
- PTMA (prothymosin alpha)
- NAV2 (neuron navigator 2)
- IGF2BP2 (insulin like growth factor 2 mRNA binding protein 2)
- FTL (ferritin light chain)
- TANC2 (tetratricopeptide repeat, ankyrin repeat and coiled-coil containing 2)
- RPS8 (ribosomal protein S8)
- MACF1 (microtubule actin crosslinking factor 1)
- JMJD1C (jumonji domain containing 1C)
- DCBLD2 (discoidin, CUB and LCCL domain containing 2)
- CDK6 (cyclin dependent kinase 6)
- MAML2 (mastermind like transcriptional coactivator 2)
- KMT2E (lysine methyltransferase 2E (inactive))
- SND1 (staphylococcal nuclease and tudor domain containing 1)
- MCL1 (MCL1 apoptosis regulator, BCL2 family member)
- FNDC3B (fibronectin type III domain containing 3B)
- TNS3 (tensin 3)
- GCC2 (GRIP and coiled-coil domain containing 2)
- EIF1 (eukaryotic translation initiation factor 1)
- ZBTB20 (zinc finger and BTB domain containing 20)
- BIRC6 (baculoviral IAP repeat containing 6)
- EGR1 (early growth response 1)
- WASF2 (WASP family member 2)
- CPEB4 (cytoplasmic polyadenylation element binding protein 4)
- RPS6 (ribosomal protein S6)
- TPT1 (tumor protein, translationally-controlled 1)
- TCF7L2 (transcription factor 7 like 2)
- NAP1L1 (nucleosome assembly protein 1 like 1)
- SRRM2 (serine/arginine repetitive matrix 2)
- IMMP2L (inner mitochondrial membrane peptidase subunit 2)
- MYCBP2 (MYC binding protein 2)
- RPLP2 (ribosomal protein lateral stalk subunit P2)
- IGF2 (insulin like growth factor 2)
- SNX9 (sorting nexin 9)
- FTH1 (ferritin heavy chain 1)
- PDE10A (phosphodiesterase 10A)
- ZNF292 (zinc finger protein 292)
- TBC1D8 (TBC1 domain family member 8)
- PPP2R5C (protein phosphatase 2 regulatory subunit B'gamma)
- SNTB1 (syntrophin beta 1)
- VTI1A (vesicle transport through interaction with t-SNAREs 1A)
- RPLP1 (ribosomal protein lateral stalk subunit P1)
- P4HB (prolyl 4-hydroxylase subunit beta)
- ARHGAP32 (Rho GTPase activating protein 32)
- DYNC1H1 (dynein cytoplasmic 1 heavy chain 1)
- EEF2 (eukaryotic translation elongation factor 2)
- ATRX (ATRX chromatin remodeler)
- RABGEF1 (RAB guanine nucleotide exchange factor 1)
- YWHAB (tyrosine 3-monooxygenase/tryptophan 5-monooxygenase activation protein beta)
- RPS16 (ribosomal protein S16)
- SBF2 (SET binding factor 2)
- ARIH1 (ariadne RBR E3 ubiquitin protein ligase 1)
- CHCHD2 (coiled-coil-helix-coiled-coil-helix domain containing 2)
- PKM (pyruvate kinase M1/2)
- PGK1 (phosphoglycerate kinase 1)
- STAG2 (STAG2 cohesin complex component)
- RPS12 (ribosomal protein S12)
- UBE2K (ubiquitin conjugating enzyme E2 K)
- RPL26 (ribosomal protein L26)
- ARID1B (AT-rich interaction domain 1B)
- VCL (vinculin)
- TTC3 (tetratricopeptide repeat domain 3)
- RPL37 (ribosomal protein L37)
- PTPN12 (protein tyrosine phosphatase non-receptor type 12)
- DOCK5 (dedicator of cytokinesis 5)
- LAMA4 (laminin subunit alpha 4)
- MED13 (mediator complex subunit 13)
- MYO5B (myosin VB)
- HNRNPK (heterogeneous nuclear ribonucleoprotein K)
- PPP3CA (protein phosphatase 3 catalytic subunit alpha)
- KRT8 (keratin 8)
- TMSB10 (thymosin beta 10)
- KAT6B (lysine acetyltransferase 6B)
- MT2A (metallothionein 2A)
- RPL23 (ribosomal protein L23)
- ERC2 (ELKS/RAB6-interacting/CAST family member 2)
- EZR (ezrin)
- CEMIP (cell migration inducing hyaluronidase 1)
- ANKRD28 (ankyrin repeat domain 28)
- NF1 (neurofibromin 1)
- ARFGEF2 (ARF guanine nucleotide exchange factor 2)
- UBR5 (ubiquitin protein ligase E3 component n-recognin 5)
- PITPNC1 (phosphatidylinositol transfer protein cytoplasmic 1)
- HUWE1 (HECT, UBA and WWE domain containing E3 ubiquitin protein ligase 1)
- MBNL1 (muscleblind like splicing regulator 1)
- GBE1 (1,4-alpha-glucan branching enzyme 1)
- RPL37A (ribosomal protein L37a)
- KHDRBS1 (KH RNA binding domain containing, signal transduction associated 1)
- SP100 (SP100 nuclear body protein)
- RBPJ (recombination signal binding protein for immunoglobulin kappa J region)
- LRBA (LPS responsive beige-like anchor protein)
- LAMB3 (laminin subunit beta 3)
- TPM4 (tropomyosin 4)
